Organism: Homo sapiens
Source: Enrichr library RNAseq Automatic GEO Signatures Human
Set type: genes differentially expressed between conditions of a GEO RNA-seq study

Up-regulated or higher (250):
ABHD11 ABHD2 ACLY AGPAT3 AIMP2 AKR1A1 ALCAM ALDH3B2 ALG1 AMACR ANAPC11 AP1M2 AP1S1 APMAP APRT ARHGAP32 ARHGEF16 ATG9B ATP6V0B ATP8A1 BAIAP2L1 BAMBI BCAT2 BICD1 BIK
CABP4 CAMKK2 CASKIN1 CBX8 CCDC167 CCDC78 CDC25C CDCA8 CDK5RAP3 CERS4 CGREF1 CHDH CHMP4C CISD3 CLDN3 CLDN8 CLEC18A CLN3 CNDP2 CORO1B COX5A COX6B1 CPNE7 CPT1B CRB3
CTBP2 CTNND2 CUTA CYFIP2 CYTH2 DBNDD1 DCAF12 DLX1 DNAH5 DNASE1L2 DPP3 DUS1L DYNC2I2 EDF1 EIF2AK1 EIF3D EIF3I ELF5 ENTR1 EPCAM EPHA10 ERBB3 ESRP1 ESRP2 EVPL
EZH2 FAM174C FAM222A FASN FBP2 FBXW9 FFAR2 FGFRL1 GABPB1 GABRB3 GDF15 GDPD1 GFUS GGCT GMDS GMNC GRK2 H2AC25 H2BC12 H2BC20P H2BC26 H2BC5 HCN2 HES6 HID1
HMBS HMG20B HMGB1P24 HNRNPA1P10 ICA1 IRAK1 JPT1 JPT2 KATNB1 KDF1 KRT18 LAD1 LDHAL6EP LETM1 LPCAT3 LRFN1 LRIG1 LRRC45 LRRC56 LRRC8E LUZP2 MAD2L1 MAL2 MANEAL MAPK8IP2
MARCKSL1 METTL26 MGAT4B MIEN1 MLF2 MLLT3 MRPS7 MRTO4 MS4A8 MTX1 MYB MYO10 MZT2B NBEAP3 NCOA2 NME1 NMRAL1 NSUN5 NUDT16L1 NUDT19 NUP210 NUPR1 ODC1 ONECUT2 OR1C1
P4HB PAFAH1B3 PAICS PDLIM5 PKP3 PLEKHA7 PLEKHJ1 PMM1 PMPCA POLD2 POLDIP2 PPP1CA PPP1R9A PRDX1 PRR15L PRR36 PSENEN PSMD8 PUS7 PYCR1 RAB17 RAB19 RAB25 RAP1GAP RHPN1
RNFT2 RP1-34B20.21 RP11-131M6.3 RPS3AP26 RPS6KA1 RRP7A RUVBL1 SACK1H SAMD10 SBK1 SCAMP3 SEC61A1 SEH1L SERHL2 SERINC2 SFXN4 SHMT2 SIGIRR SIPA1L3 SKAP2 SLC25A10 SLC25A22 SLC25A39 SLC4A4 SLC52A2
SLC7A11 SLIT1 SMPDL3B SPINT1 SPINT2 SPON2 SPTBN2 SPTLC2 SRPRB SSR4 ST14 STIL STRA13 SYNGR2 SYNJ2 TBC1D30 TBL2 TCAF1 TGM3 TIMELESS TIMM13 TMC4 TMEM132A TMEM145 TMEM183A
TMEM184A TMEM238 TMTC4 TOX3 TRAF7 TRAP1 TRIM27 TRUB2 TSPAN13 TTLL12 TTLL6 TUFT1 TXN UAP1 ULK3 UNC13B VPS37C WWP2 XPO6 YARS1 YKT6 YWHAE ZDHHC12 ZNF3 ZP3

Down-regulated or lower (250):
PRDM5 ZNF454 BCO2 NTN4 SNCG C6 RP11-611L7.2 ASPA HOXD10 PLXNA4 ARMCX4 CPA6 ZNF204P A1BG FKBP9P1 DUSP15 CMYA5 RASGRF2 CYB5R2 COL17A1 LCNL1 CGB7 RORB SLC8A3 FIGNL2
FERMT1 ANKRD35 NTF4 ACSS3 C12orf75 DNM1P46 CGNL1 CCDC178 REN NTN1 SSTR2 ZNF662 PRSS44P CRIP3 CAV2 RMDN2 IL3RA RPS3AP34 COCH FER1L5 FMN2 PGAM1P5 STK32A LONRF3 FBN2
KLHL14 BMS1P3 MUSK SLC14A1 ZC3H12B ADIRF PRRT2 TRAF3IP2 EQTN CTD-2104P17.1 OR10AB1P RGS22 STARD5 KCNJ8 ENPP2 SOSTDC1 STOX2 TRPV3 TNFRSF10D SP8 EYA4 CTF1 GRIA3 CYP4B1 RP11-535M15.2
CNTNAP3P2 SEMA6D APOB SLC5A8 KCNQ5 LPAR1 SERP2 REV3L CSTA SLC4A11 HS3ST3A1 SLC16A5 TRMT9B CHST6 PRCD PLEKHG4B CPNE6 ELMOD1 HAP1 ZNF90 CLIC6 MROH8 STAC2 GPRC5B FAM228B
PAGE4 AC060834.2 ZNF483 KCTD9P4 LRRC34 DEPDC7 NTF3 SPTSSB CYP4Z1 MAGED4 SOBP MYO3A ZNF660 PIK3C2G OR51I1 CFAP300 ANGPT1 SLC17A3 SRD5A2 KANK4 CPAMD8 PJVK CD40 RP11-290H9.2 MROH7-TTC4
MYO15B METTL21C NTRK3 RNF180 CUBN ZNF711 PRDM8 ITSN1 JPH4 NSG1 PCDH11Y EDN3 HSPB6 MAS1L HOXD11 CYP4F22 GRM6 RBFOX1 ZBTB20 ADAD2 UBE2L4 APLF GOLGA8VP DZIP1 BTNL2
DGKZP1 TRPC4 ARHGAP20 RGN CLDND2 FGF10 RGS7BP DOC2A SVIL2P FTOP1 OR5P3 PAK5 PRPH2 CNOT6LP1 DUOX1 BMP7 MAGED4B PGRMC1 PCP4L1 STK33 CMB9-22P13.1 SVOPL LSAMP TRIM2 OR5P1P
DPYS KIAA1210 RPL23AP1 DUOXA2 KAT6B ISM2 COL23A1 ZNF655 IQSEC3 EVC2 MAGI2 DUOXA1 AOPEP KRT8P13 DRC11 AL031664.1 HR NOS1 IP6K3 RP11-686D22.3 RP9P FLRT3 DUSP26 ANGPTL1 C8orf88
ITPRIPL1 PDZRN4 PHYHIPL CCDC85A CA14 DMKN GPR39 SUPT20HL2 LGI1 CCDC8 FZD10 KNDC1 ATP6V1G2 OVCH2 RBM24 ITGB8 GABRE EPHA5 CDC42P3 THSD7B LRFN5 PCDH11X BCL11A GPX7 CDH22
PRSS42P TPRXL LMO2 PRRT1 KLF8 COL13A1 TRIM29 TMEM237 ADGRD2 FOXI2 LETM1P2 BMP2 TP63 RP11-96C23.11 TWIST2 AFF2 PCDH9 GNAO1 RP1-145M24.1 MYOCD WFDC2 SLC2A5 HOXD9 DACT2 TRPV4

Gene list: Immune Adt-Induced Correlated Recurrence-Free GSE150368 1
Study: GSE150368
